Gene set: Triclosan_NCI-H2030
Species: Homo sapiens
Database: Harmonizome dataset Tahoe Therapeutics Tahoe 100M Perturbation Atlas
Description: Triclosan perturbation in NCI-H2030 cell line (Tahoe Therapeutics)
Set type: drug perturbation
Association: gene-drug perturbation associations by differential expression of gene following drug perturbation
Measurement: gene expression by RNA-seq

Increased expression (100):
- HSP90AA1 (heat shock protein 90 alpha family class A member 1)
- SMOC1 (SPARC related modular calcium binding 1)
- FNDC3B (fibronectin type III domain containing 3B)
- FMNL2 (formin like 2)
- BASP1 (brain abundant membrane attached signal protein 1)
- ARHGAP26 (Rho GTPase activating protein 26)
- KTN1 (kinectin 1)
- PHLDB2 (pleckstrin homology like domain family B member 2)
- TOP2A (DNA topoisomerase II alpha)
- ZSWIM6 (zinc finger SWIM-type containing 6)
- WAC (WW domain containing adaptor with coiled-coil)
- SAMD4A (sterile alpha motif domain containing 4A)
- RBM25 (RNA binding motif protein 25)
- DOCK4 (dedicator of cytokinesis 4)
- ALCAM (activated leukocyte cell adhesion molecule)
- ARIH1 (ariadne RBR E3 ubiquitin protein ligase 1)
- PRRC2C (proline rich coiled-coil 2C)
- BRD2 (bromodomain containing 2)
- MSN (moesin)
- CALM1 (calmodulin 1)
- APLP2 (amyloid beta precursor like protein 2)
- HSP90AB1 (heat shock protein 90 alpha family class B member 1)
- MAP4K4 (mitogen-activated protein kinase kinase kinase kinase 4)
- AGAP1 (ArfGAP with GTPase domain, ankyrin repeat and PH domain 1)
- NDRG1 (N-myc downstream regulated 1)
- GRB10 (growth factor receptor bound protein 10)
- CHD1 (chromodomain helicase DNA binding protein 1)
- PTPRJ (protein tyrosine phosphatase receptor type J)
- MLLT10 (MLLT10 histone lysine methyltransferase DOT1L cofactor)
- MYO1E (myosin IE)
- GBE1 (1,4-alpha-glucan branching enzyme 1)
- IGFBP3 (insulin like growth factor binding protein 3)
- ATXN1 (ataxin 1)
- STC1 (stanniocalcin 1)
- SYNE2 (spectrin repeat containing nuclear envelope protein 2)
- SIPA1L1 (signal induced proliferation associated 1 like 1)
- CCNL1 (cyclin L1)
- ZFAND3 (zinc finger AN1-type containing 3)
- AKAP13 (A-kinase anchoring protein 13)
- EPAS1 (endothelial PAS domain protein 1)
- UBR5 (ubiquitin protein ligase E3 component n-recognin 5)
- ZC3H11A (zinc finger CCCH-type containing 11A)
- CNOT1 (CCR4-NOT transcription complex subunit 1)
- PMEPA1 (prostate transmembrane protein, androgen induced 1)
- RNF145 (ring finger protein 145)
- HSP90B1 (heat shock protein 90 beta family member 1)
- NFAT5 (nuclear factor of activated T cells 5)
- HIVEP2 (HIVEP zinc finger 2)
- GALNT2 (polypeptide N-acetylgalactosaminyltransferase 2)
- SFPQ (splicing factor proline and glutamine rich)
- CRIM1 (cysteine rich transmembrane BMP regulator 1)
- ITCH (itchy E3 ubiquitin protein ligase)
- GOLGB1 (golgin B1)
- EIF3A (eukaryotic translation initiation factor 3 subunit A)
- TANC2 (tetratricopeptide repeat, ankyrin repeat and coiled-coil containing 2)
- UGCG (UDP-glucose ceramide glucosyltransferase)
- EIF5 (eukaryotic translation initiation factor 5)
- ITSN2 (intersectin 2)
- CD44 (CD44 molecule (IN blood group))
- ANO6 (anoctamin 6)
- CITED2 (Cbp/p300 interacting transactivator with ED-rich tail 2)
- COPA (coat protein complex I subunit alpha)
- PICALM (phosphatidylinositol binding clathrin assembly protein)
- PRKD1 (protein kinase D1)
- CDC42BPA (CDC42 binding protein kinase alpha)
- NCOA2 (nuclear receptor coactivator 2)
- GPRC5A (G protein-coupled receptor class C group 5 member A)
- DIAPH1 (diaphanous related formin 1)
- LUC7L3 (LUC7 like 3 pre-mRNA splicing factor)
- INHBA (inhibin subunit beta A)
- PCBP2 (poly(rC) binding protein 2)
- ATP2B1 (ATPase plasma membrane Ca2+ transporting 1)
- KDM2A (lysine demethylase 2A)
- HNRNPC (heterogeneous nuclear ribonucleoprotein C)
- HNRNPM (heterogeneous nuclear ribonucleoprotein M)
- SON (SON DNA and RNA binding protein)
- SOD2 (superoxide dismutase 2)
- USP36 (ubiquitin specific peptidase 36)
- HLA-A (major histocompatibility complex, class I, A)
- RABGEF1 (RAB guanine nucleotide exchange factor 1)
- KIF13A (kinesin family member 13A)
- NPAS2 (neuronal PAS domain protein 2)
- PRP4K (pre-mRNA processing factor kinase PRP4K)
- CCNY (cyclin Y)
- BTBD9 (BTB domain containing 9)
- MYO1B (myosin IB)
- B2M (beta-2-microglobulin)
- INTS6 (integrator complex subunit 6)
- FAM107B (family with sequence similarity 107 member B)
- MACF1 (microtubule actin crosslinking factor 1)
- CAMK1D (calcium/calmodulin dependent protein kinase ID)
- VIM (vimentin)
- TMF1 (TATA element modulatory factor 1)
- CENPF (centromere protein F)
- CUL3 (cullin 3)
- PRELID2 (PRELI domain containing 2)
- UTRN (utrophin)
- PITPNC1 (phosphatidylinositol transfer protein cytoplasmic 1)
- HLA-B (major histocompatibility complex, class I, B)
- ABTB2 (ankyrin repeat and BTB domain containing 2)

Decreased expression (100):
- GAPDH (glyceraldehyde-3-phosphate dehydrogenase)
- TXNRD1 (thioredoxin reductase 1)
- GRAMD1B (GRAM domain containing 1B)
- TM4SF1 (transmembrane 4 L six family member 1)
- AKAP12 (A-kinase anchoring protein 12)
- FTH1 (ferritin heavy chain 1)
- TFPI2 (tissue factor pathway inhibitor 2)
- TMSB10 (thymosin beta 10)
- ITGB1 (integrin subunit beta 1)
- ACTG1 (actin gamma 1)
- RPL4 (ribosomal protein L4)
- SEMA3C (semaphorin 3C)
- PM20D1 (peptidase M20 domain containing 1)
- RPL19 (ribosomal protein L19)
- EGR1 (early growth response 1)
- RPLP1 (ribosomal protein lateral stalk subunit P1)
- SEMA3A (semaphorin 3A)
- SLC38A2 (solute carrier family 38 member 2)
- TPM4 (tropomyosin 4)
- BICC1 (BicC family RNA binding protein 1)
- MT2A (metallothionein 2A)
- DYNC1H1 (dynein cytoplasmic 1 heavy chain 1)
- CXCL8 (C-X-C motif chemokine ligand 8)
- SLC7A11 (solute carrier family 7 member 11)
- CYP1B1 (cytochrome P450 family 1 subfamily B member 1)
- OSMR (oncostatin M receptor)
- AHNAK (AHNAK nucleoprotein)
- HDAC9 (histone deacetylase 9)
- THSD4 (thrombospondin type 1 domain containing 4)
- PTMA (prothymosin alpha)
- ETS1 (ETS proto-oncogene 1, transcription factor)
- RTN4 (reticulon 4)
- YWHAZ (tyrosine 3-monooxygenase/tryptophan 5-monooxygenase activation protein zeta)
- SRGAP1 (SLIT-ROBO Rho GTPase activating protein 1)
- PFDN2 (prefoldin subunit 2)
- KPNB1 (karyopherin subunit beta 1)
- NTN4 (netrin 4)
- RPL8 (ribosomal protein L8)
- ADGRG6 (adhesion G protein-coupled receptor G6)
- FGD6 (FYVE, RhoGEF and PH domain containing 6)
- RAD21 (RAD21 cohesin complex component)
- RPL35A (ribosomal protein L35a)
- AGO2 (argonaute RISC catalytic component 2)
- HNRNPA2B1 (heterogeneous nuclear ribonucleoprotein A2/B1)
- TFPI (tissue factor pathway inhibitor)
- HSPA8 (heat shock protein family A (Hsp70) member 8)
- PTP4A1 (protein tyrosine phosphatase 4A1)
- IGF1R (insulin like growth factor 1 receptor)
- BABAM2 (BRISC and BRCA1 A complex member 2)
- MAP3K20 (mitogen-activated protein kinase kinase kinase 20)
- LOC112694756 (uncharaterized LOC112694756)
- PABPC1 (poly(A) binding protein cytoplasmic 1)
- TMEM123 (transmembrane protein 123)
- NAV3 (neuron navigator 3)
- PRKDC (protein kinase, DNA-activated, catalytic subunit)
- SVIL (supervillin)
- RPS29 (ribosomal protein S29)
- EIF3H (eukaryotic translation initiation factor 3 subunit H)
- HSPA5 (heat shock protein family A (Hsp70) member 5)
- IGF2 (insulin like growth factor 2)
- AK1 (adenylate kinase 1)
- ASPH (aspartate beta-hydroxylase)
- RHEB (Ras homolog, mTORC1 binding)
- VMP1 (vacuole membrane protein 1)
- PDE4D (phosphodiesterase 4D)
- DENND4A (DENN domain containing 4A)
- ROBO2 (roundabout guidance receptor 2)
- RPS21 (ribosomal protein S21)
- SLC38A1 (solute carrier family 38 member 1)
- RPS19 (ribosomal protein S19)
- WDR43 (WD repeat domain 43)
- IER3 (immediate early response 3)
- ANKRD28 (ankyrin repeat domain 28)
- FGB (fibrinogen beta chain)
- NQO1 (NAD(P)H quinone dehydrogenase 1)
- GNB1 (G protein subunit beta 1)
- ITFG1 (integrin alpha FG-GAP repeat containing 1)
- TNPO1 (transportin 1)
- MKI67 (marker of proliferation Ki-67)
- ANXA2 (annexin A2)
- PFKP (phosphofructokinase, platelet)
- RHOA (ras homolog family member A)
- NCEH1 (neutral cholesterol ester hydrolase 1)
- THBS1 (thrombospondin 1)
- NCOA7 (nuclear receptor coactivator 7)
- RPS23 (ribosomal protein S23)
- ZNF804A (zinc finger protein 804A)
- PARK7 (Parkinsonism associated deglycase)
- ARPC2 (actin related protein 2/3 complex subunit 2)
- CAPZA1 (capping actin protein of muscle Z-line subunit alpha 1)
- LANCL1 (LanC like glutathione S-transferase 1)
- KLF6 (KLF transcription factor 6)
- CFLAR (CASP8 and FADD like apoptosis regulator)
- RPL36 (ribosomal protein L36)
- RPS5 (ribosomal protein S5)
- RPL38 (ribosomal protein L38)
- ERO1A (endoplasmic reticulum oxidoreductase 1 alpha)
- RPL23 (ribosomal protein L23)
- RPS16 (ribosomal protein S16)
- NRG1 (neuregulin 1)
